Organism: Homo sapiens
Source: Enrichr library Kinase Perturbations from GEO
Set type: genes differentially expressed after knockdown, knockout, mutation or overexpression of the named gene
Resource: http://www.ncbi.nlm.nih.gov/geo/

Up-regulated or higher (300):
AASDH, ABCB8, ABHD3, ACTA1, ADAMTS17, ADCK5, ADRB2, AGFG2, AGTPBP1, AKIRIN1, ALDOC, AMACR, ANKRD49, ARHGEF7, ARL6IP6, ARSK, ASNS, ASPM, ATG16L2, ATXN7L3, AURKA, BBS7, BCLAF1, BCORL1, BMP2K,
BMPR1A, BMS1P4, BRD2, C17orf67, C1GALT1, CASP3, CATSPER3, CCDC126, CCDC87, CCNB1, CDC27, CDCA2, CDH15, CDK11A, CDKN2AIP, CDKN3, CENPI, CENPN, CEP128, CEP192, CEP57L1, CHCHD7, CHST7, CKS2, CLCN5,
CLEC16A, CLTC, COLQ, CTR9, CYP20A1, CYP2U1, DACT3, DAGLB, DCUN1D2, DERA, DHRS13, DIPK1A, DNAJB14, DPYSL3, DRC10, DUSP1, DUSP23, DYNLL1, DYNLL2, DYRK3, EDEM3, EFR3B, EIF5, ELAPOR2, ELOVL4,
ENY2, ETS2, ETV5, EXOC8, FAM234A, FAM91A1, FANCM, FBXO21, FGFR1, FIP1L1, FLJ43315, G2E3, GCA, GCDH, GDAP2, GET1, GLMN, GLS, GOSR2, GOT1, GPR155, GTF2A2, GUCA1B, H3-3A, HABP4,
HAGH, HAS3, HDHD2, HEATR6, HES6, HIC2, HPF1, HSPA1B, HYCC1, IGFLR1, IKBIP, IKZF5, IL20RB, INSIG1, JAG1, JUN, KAT6A, KATNA1, KHDRBS3, KIAA0586, KIDINS220, KIF1B, KLHL2, KLHL7, KLHL8,
KPNA4, LBR, LIFR, LNPK, LOC100130876, LOC100506713, LOC153577, LOC338620, LOC648771, LOC727808, LRP6, LRRC17, LRRC28, LUC7L, LUC7L3, MAGEH1, MAP3K9, MAP9, MAPRE1, MEF2B, MIB1, MINPP1, MOCS2, MPHOSPH6, MPP1,
MPRIP, MRNIP, MTHFD2, MTRES1, MYCBP, NDUFAF1, NGFR, NMT2, NRBF2, NUB1, NUP133, NXF1, ORC4, OTUD7A, PABPC5, PAFAH1B2, PAG1, PAIP2B, PAQR3, PC, PCBP3, PCYOX1, PDXDC2P, PELI1, PHF20,
PIGH, PIGX, PIN1P1, PIP5K1B, PITHD1, PLCG2, POC5, POGLUT2, POLE4, POLH, POM121, POPDC2, PPM1B, PPP1R21, PPP2CB, PPP2R1B, PRC1, PRDX6, PSEN2, PTTG3P, RAB3IP, RABIF, RAD54B, RAP1GDS1, RAP2A,
RBM11, RBM14, RELL1, RFC1, RFESD, RIDA, RIOK2, RIPK2, RPAIN, RPAP2, RPAP3, RPL23, RPL23AP53, RRAS2, RSBN1L, RSRC2, RTF1, RTL10, RTN3, SAE1, SCFD1, SCYL2, SENP5, SERPINC1, SGO2,
SIRT1, SLC30A9, SLC31A1, SLC35A5, SLC35D1, SLC35E3, SLC45A4, SLC6A8, SMIM10L2B, SNAPC2, SNRNP48, SOCS7, SORBS1, SP4, SRD5A1, SREK1, SRR, STXBP1, SUGT1P3, SUN1, TAF4, TARS3, TBC1D7, TBCC, THAP9,
TIGD2, TM2D2, TMEM128, TMEM18, TMOD2, TMOD4, TMSB15A, TMX4, TP53I3, TRIM36, TSNAX, TTC28-AS1, TTC38, TTPAL, TUBB2A, TXNDC9, UBE2D4, UBE2W, UBN1, UCN, USP38, VPS35, VTI1A, WASHC4, WDR33,
XIST, YTHDF2, ZC3H13, ZC3HAV1, ZCCHC24, ZFP3, ZMIZ2, ZMYM5, ZNF10, ZNF18, ZNF184, ZNF25, ZNF28, ZNF281, ZNF37BP, ZNF419, ZNF468, ZNF563, ZNF75A, ZNF765, ZNF776, ZNF833P, ZNF875, ZRSR2, ZYG11B

Down-regulated or lower (300):
SLC9A8, RBIS, HOXC8, PARP3, SLC24A1, FAIM, TESC, TOMM40L, STK36, NCF2, FOXI1, RAB19, MKX, CCDC91, ZNF391, CC2D2A, ANKRD6, TTC39A, PCDHB8, EDA2R, NT5C, NET1, ETNK2, KBTBD11, ENTPD3,
PADI1, KAZALD1, CLPP, TCEAL1, KMT5B, LOC648987, NAGPA, VAV3, PIERCE1, POMGNT1, ARHGDIB, PCNP, TMBIM4, PLEKHO1, CBS, CAPN12, CLOCK, PRR12, NEK6, LOC100506253, ZCCHC8, TCEAL6, MARCHF9, TXLNB, CTDSPL,
ZHX2, FAM169A, ZNF507, MRAS, SRRM3, SLC16A3, CLCF1, JCAD, NIF3L1, NACA, DHRSX, CHMP6, NDUFA9, NACA2, DNAJC15, FRMD3, MCAM, TSTD2, EIF2AK4, LOC728613, TMEM87B, PAK1, NRAD1, ZNF541, ZNF618,
KCNK12, CCDC9B, NTF4, NMI, CIBAR1, ARHGEF10L, CPA6, YTHDC2, TRIM32, TACO1, ITPKB, CAPN2, PDCD4, AKR1C1, SCARA3, AGPAT3, ALKBH4, GATA2, LONRF3, PLEK2, EYA2, YIF1B, BDKRB1, PARP2, FUZ,
ANKRD9, TMEM126A, DIP2C, PPP1R14B, PLCH1, ZNF579, ZNF839, AFAP1L2, GRHL2, FUCA2, LYSMD1, PHC1, RRAGD, ATXN3, RNF7, MACROH2A2, PKP1, CTDNEP1, METAP1D, BEST4, CGNL1, LZTFL1, KCNG1, TRIM31, NPR3,
TRIP6, BIVM, MEX3A, CNNM2, TIA1, PPP2R2D, ENTREP3, ANK1, SEMA4G, LINC00115, TNIP1, IQCE, WDR18, EMB, QNG1, DGKA, OR7G1, LIN7B, NALF1, BANK1, NUDT17, CACNG4, ALG1, SAMD12, METTL6,
DCPH1, GFER, PRORP, MYO5C, MAGIX, ADAP1, C9orf152, RHOB, GPR87, P2RY2, CEBPB, ZNF573, MBD2, PCDHGC3, CCDC160, ANP32E, NTSR1, NAIF1, UFSP2, SMAD9, SMARCAD1, UCHL1, METTL4, OMA1, NOVA1,
HOXB6, SLC6A19, OVCA2, LRFN3, SLC35E1, SIM2, RPS27A, MTMR2, CHN1, STK10, LOC728903, CCR1, NSD1, PLAAT2, C8orf48, ZCCHC10, DLX3, ZNF219, PSAPL1, IGFBP5, SLC6A9, TMEM154, MYD88, AGBL5, ANGEL2,
ADORA2B, IRAK1BP1, RHOH, TRIM29, ZNF572, GRIN2D, SAMD10, RAC3, PPP2R3C, EMP1, DPP9, PRKCD, B3GNT1, LINC00239, AADAT, DBNDD2, ANKRD34A, HDAC8, TMEM67, MSI2, SMARCAL1, DDX23, IL22RA1, HNRNPA1L2, NRCAM,
GALNT14, SPART, LCLAT1, RAB8A, PITPNM2, NLRX1, CHST3, THTPA, NR2F1, PPP1R9A, BTF3, LOC100130458, FUT3, CTPS2, DNALI1, ZBTB4, CRPPA, MLH1, HOXA6, ASPRV1, LGALSL, MESP1, ACOT1, KIAA0753, ARX,
KRT23, SPATA9, TNS4, MTARC1, OCRL, HERC6, PTDSS2, SDR16C5, ZNF165, MYCN, MET, THBD, RNF39, MGLL, HOXC11, ARL14, SPTLC3, SREK1IP1, RIN3, STAT6, SENP6, NFATC1, MGST2, GPX8, B4GALNT1,
FST, S1PR2, EFCAB7, LARS2, CASP4, LY6D, PPT2, IRF5, NGEF, HSF2BP, CMTM3, RAB15, DET1, UBE2QL1, RBM3, SNAPC5, FAS, ZNF469, SLC25A43, IFIT5, SLC11A2, GJB5, FGD3, BCL11B, EPB41L4B

Gene set: PLK1_druginhibition_181_GSE46856
Study: GSE46856
